# CPC006 HEPG2 6H-tl hras26 brd-k01877528-10.0

Organism: Homo sapiens
Source: Enrichr library LINCS L1000 Chem Pert
Set type: genes differentially expressed after treatment with a drug or compound
Resource: https://clue.io/

Up-regulated or higher (110):
- AAGAB (alpha and gamma adaptin binding protein)
- AASS (aminoadipate-semialdehyde synthase)
- ABI2 (abl interactor 2)
- ACBD3 (acyl-CoA binding domain containing 3)
- ACTG1 (actin gamma 1)
- ADH5 (alcohol dehydrogenase 5 (class III), chi polypeptide)
- AGXT (alanine--glyoxylate aminotransferase)
- AK2 (adenylate kinase 2)
- ALPG (alkaline phosphatase, germ cell)
- ANKRA2 (ankyrin repeat family A member 2)
- ANKRD12 (ankyrin repeat domain 12)
- APBB1 (amyloid beta precursor protein binding family B member 1)
- ARAP2 (ArfGAP with RhoGAP domain, ankyrin repeat and PH domain 2)
- ARIH1 (ariadne RBR E3 ubiquitin protein ligase 1)
- ASAP2 (ArfGAP with SH3 domain, ankyrin repeat and PH domain 2)
- ASRGL1 (asparaginase and isoaspartyl peptidase 1)
- ATP6V0E1 (ATPase H+ transporting V0 subunit e1)
- ATP8A1 (ATPase phospholipid transporting 8A1)
- BMP10 (bone morphogenetic protein 10)
- BRD3OS (BRD3 opposite strand)
- C5 (complement C5)
- CASKIN2 (CASK interacting protein 2)
- CBLB (Cbl proto-oncogene B)
- CD81 (CD81 molecule)
- CDC14A (cell division cycle 14A)
- CELF2 (CUGBP Elav-like family member 2)
- CEP104 (centrosomal protein 104)
- CFAP68 (cilia and flagella associated protein 68)
- CGA (glycoprotein hormones, alpha polypeptide)
- CHD3 (chromodomain helicase DNA binding protein 3)
- CHRNA2 (cholinergic receptor nicotinic alpha 2 subunit)
- CLDN15 (claudin 15)
- CLN3 (CLN3 lysosomal/endosomal transmembrane protein, battenin)
- CLOCK (clock circadian regulator)
- COL4A3 (collagen type IV alpha 3 chain)
- COMMD8 (COMM domain containing 8)
- CRTC3 (CREB regulated transcription coactivator 3)
- CYP51A1 (cytochrome P450 family 51 subfamily A member 1)
- DGCR11 (DiGeorge syndrome critical region gene 11)
- DHRS12 (dehydrogenase/reductase 12)
- DICER1 (dicer 1, ribonuclease III)
- DNAJC6 (DnaJ heat shock protein family (Hsp40) member C6)
- DNMT1 (DNA methyltransferase 1)
- DPYSL4 (dihydropyrimidinase like 4)
- DSP (desmoplakin)
- DTNA (dystrobrevin alpha)
- DUSP22 (dual specificity phosphatase 22)
- EDNRA (endothelin receptor type A)
- ELF5 (E74 like ETS transcription factor 5)
- ELK4 (ETS transcription factor ELK4)
- EP300 (EP300 lysine acetyltransferase)
- ETHE1 (ETHE1 persulfide dioxygenase)
- FGFR4 (fibroblast growth factor receptor 4)
- GJB3 (gap junction protein beta 3)
- GOSR1 (golgi SNAP receptor complex member 1)
- HAVCR1 (hepatitis A virus cellular receptor 1)
- HOMER2 (homer scaffold protein 2)
- HSPH1 (heat shock protein family H (Hsp110) member 1)
- HTR2C (5-hydroxytryptamine receptor 2C)
- HUS1 (HUS1 checkpoint clamp component)
- IFT122 (intraflagellar transport 122)
- IFT81 (intraflagellar transport 81)
- ING1 (inhibitor of growth family member 1)
- INTS9 (integrator complex subunit 9)
- IPPK (inositol-pentakisphosphate 2-kinase)
- IQCH (IQ motif containing H)
- ITGB5 (integrin subunit beta 5)
- ITGB6 (integrin subunit beta 6)
- KAT7 (lysine acetyltransferase 7)
- KCND3 (potassium voltage-gated channel subfamily D member 3)
- KHDRBS3 (KH RNA binding domain containing, signal transduction associated 3)
- KLHL27 (kelch like family member 27)
- LOC100170939
- LOC257152
- LOXL1 (lysyl oxidase like 1)
- MAGOHB (mago homolog B, exon junction complex subunit)
- MAPKBP1 (mitogen-activated protein kinase binding protein 1)
- MARK1 (microtubule affinity regulating kinase 1)
- MELK (maternal embryonic leucine zipper kinase)
- MLEC (malectin)
- MTERF3 (mitochondrial transcription termination factor 3)
- MTMR2 (myotubularin related protein 2)
- MVB12B (multivesicular body subunit 12B)
- NCR1 (natural cytotoxicity triggering receptor 1)
- NOC2L (NOC2 like nucleolar associated transcriptional repressor)
- NPHP4 (nephrocystin 4)
- NR0B2 (nuclear receptor subfamily 0 group B member 2)
- PDGFRA (platelet derived growth factor receptor alpha)
- PLA2G2E (phospholipase A2 group IIE)
- POLR2I (RNA polymerase II subunit I)
- PRX (periaxin)
- PRY (PTPN13 like Y-linked)
- PTBP2 (polypyrimidine tract binding protein 2)
- PTGDR (prostaglandin D2 receptor)
- PTK2B (protein tyrosine kinase 2 beta)
- PTN (pleiotrophin)
- PWP1 (PWP1 homolog, endonuclein)
- RBPJ (recombination signal binding protein for immunoglobulin kappa J region)
- RETSAT (retinol saturase)
- RREB1 (ras responsive element binding protein 1)
- SFRP1 (secreted frizzled related protein 1)
- SLC25A13 (solute carrier family 25 member 13)
- SORBS3 (sorbin and SH3 domain containing 3)
- SYDE1 (synapse defective Rho GTPase activating protein 1)
- TRPV6 (transient receptor potential cation channel subfamily V member 6)
- TXNRD2 (thioredoxin reductase 2)
- WASHC3 (WASH complex subunit 3)
- XK (X-linked Kx blood group antigen, Kell and VPS13A binding protein)
- ZNF821 (zinc finger protein 821)
- ZNF83 (zinc finger protein 83)

Down-regulated or lower (73):
ERBB3, GTF2E2, BCL7A, DRD1, COPE, ZNF79, ABCA5, DR1, NRP1, ASB1, LPGAT1, CALM1, DLEC1, CDV3, BRCA2, CD164, RAB11FIP2, BAHCC1, CREB3L1, CA4, ZNF586, NCK2, ARFRP1, DNAH3, CALHM2,
C2, DOCK9, TACC2, HDAC6, GGA2, APOC4, BEND5, CCPG1, ZNF783, ARHGAP25, ABHD2, KDSR, DYRK1B, ATF4, CA12, CLDN7, RMC1, FAM149B1, CARMIL1, DDR2, CAPZA1, PLA2G4A, BCAT2, OXCT1, PSMD10,
ALMS1, ACRV1, CDC40, CCN2, ZNHIT6, HAUS7, DENR, GNAI3, FAM153A, CHMP1B, GHRHR, CAMSAP1, ATP2B2, ABCA6, ANXA11, CHI3L1, TDRD3, ZNHIT2, ASIC2, ADCY2, CHMP6, IGFBP1, ALDH7A1
